CPC014 PC3 24H-BRD-K67470788-10.0
Homo sapiens, Enrichr library LINCS L1000 Chem Pert

Set type: genes differentially expressed after treatment with a drug or compound
Resource: https://clue.io/

Up-regulated or higher (129):
- ACKR4 (atypical chemokine receptor 4)
- ADAMTS7 (ADAM metallopeptidase with thrombospondin type 1 motif 7)
- ADCYAP1 (adenylate cyclase activating polypeptide 1)
- AKIRIN2-AS1
- AKR1A1 (aldo-keto reductase family 1 member A1)
- AMDHD2 (amidohydrolase domain containing 2)
- AOX1 (aldehyde oxidase 1)
- AP2S1 (adaptor related protein complex 2 subunit sigma 1)
- ARHGAP11A (Rho GTPase activating protein 11A)
- ARHGAP26 (Rho GTPase activating protein 26)
- ARHGEF7 (Rho guanine nucleotide exchange factor 7)
- ARID5B (AT-rich interaction domain 5B)
- ARL2BP (ARF like GTPase 2 binding protein)
- ATXN2L (ataxin 2 like)
- BCL7C (BAF chromatin remodeling complex subunit BCL7C)
- BTN2A2 (butyrophilin subfamily 2 member A2)
- C11orf71 (chromosome 11 open reading frame 71)
- C1D (C1D nuclear receptor corepressor)
- C1orf116 (chromosome 1 open reading frame 116)
- CALU (calumenin)
- CAPN10 (calpain 10)
- CCDC59 (coiled-coil domain containing 59)
- CCL25 (C-C motif chemokine ligand 25)
- CD4 (CD4 molecule)
- CDADC1 (cytidine and dCMP deaminase domain containing 1)
- CDC42BPA (CDC42 binding protein kinase alpha)
- CHD8 (chromodomain helicase DNA binding protein 8)
- CLN8 (CLN8 transmembrane ER and ERGIC protein)
- COL2A1 (collagen type II alpha 1 chain)
- CREB1 (cAMP responsive element binding protein 1)
- CRYGB (crystallin gamma B)
- CRYGC (crystallin gamma C)
- CTRL (chymotrypsin like)
- CTTN (cortactin)
- CYP4A11 (cytochrome P450 family 4 subfamily A member 11)
- DCT (dopachrome tautomerase)
- DDAH1 (dimethylarginine dimethylaminohydrolase 1)
- DSN1 (DSN1 component of MIS12 kinetochore complex)
- DYRK2 (dual specificity tyrosine phosphorylation regulated kinase 2)
- EI24 (EI24 autophagy associated transmembrane protein)
- ELAVL1 (ELAV like RNA binding protein 1)
- EPB41L2 (erythrocyte membrane protein band 4.1 like 2)
- EPHA3 (EPH receptor A3)
- ERG28 (ergosterol biosynthesis 28 homolog)
- ETF1 (eukaryotic translation termination factor 1)
- FGA (fibrinogen alpha chain)
- FGF6 (fibroblast growth factor 6)
- FJX1 (four-jointed box kinase 1)
- FRY (FRY microtubule binding protein)
- FYN (FYN proto-oncogene, Src family tyrosine kinase)
- GAPVD1 (GTPase activating protein and VPS9 domains 1)
- GCAT (glycine C-acetyltransferase)
- GJA9 (gap junction protein alpha 9)
- GNAT1 (G protein subunit alpha transducin 1)
- GPR107 (G protein-coupled receptor 107)
- GPR63 (G protein-coupled receptor 63)
- H2BC4 (H2B clustered histone 4)
- HCCS (holocytochrome c synthase)
- HDAC2 (histone deacetylase 2)
- HDC (histidine decarboxylase)
- HFE (homeostatic iron regulator)
- HLA-DOA (major histocompatibility complex, class II, DO alpha)
- HNF4G (hepatocyte nuclear factor 4 gamma)
- HNRNPA3 (heterogeneous nuclear ribonucleoprotein A3)
- HS2ST1 (heparan sulfate 2-O-sulfotransferase 1)
- ID3 (inhibitor of DNA binding 3)
- ID4 (inhibitor of DNA binding 4)
- IKBKB (inhibitor of nuclear factor kappa B kinase subunit beta)
- IL1R1 (interleukin 1 receptor type 1)
- IMPG1 (interphotoreceptor matrix proteoglycan 1)
- INKA2 (inka box actin regulator 2)
- IPO7 (importin 7)
- ITGBL1 (integrin subunit beta like 1)
- ITIH4 (inter-alpha-trypsin inhibitor heavy chain 4)
- ITPR1 (inositol 1,4,5-trisphosphate receptor type 1)
- JPT2 (Jupiter microtubule associated homolog 2)
- JUN (Jun proto-oncogene, AP-1 transcription factor subunit)
- KAT8 (lysine acetyltransferase 8)
- KCNJ16 (potassium inwardly rectifying channel subfamily J member 16)
- KDM4A (lysine demethylase 4A)
- KRT16 (keratin 16)
- KYAT3 (kynurenine aminotransferase 3)
- LAMA2 (laminin subunit alpha 2)
- LINC00597 (long independently transcribed non-coding RNA 597)
- LMNB2 (lamin B2)
- LOC100170939
- LRPAP1 (LDL receptor related protein associated protein 1)
- LY75 (lymphocyte antigen 75)
- MEIS3P1 (Meis homeobox 3 pseudogene 1)
- NABP1 (nucleic acid binding protein 1)
- NBR1 (NBR1 autophagy cargo receptor)
- NCR3 (natural cytotoxicity triggering receptor 3)
- NOX4 (NADPH oxidase 4)
- NPAS2 (neuronal PAS domain protein 2)
- NPM1 (nucleophosmin 1)
- NR1H2 (nuclear receptor subfamily 1 group H member 2)
- NR4A1 (nuclear receptor subfamily 4 group A member 1)
- ODR4 (odr-4 GPCR localization factor homolog)
- OGFOD1 (2-oxoglutarate and iron dependent oxygenase domain containing 1)
- P4HA2 (prolyl 4-hydroxylase subunit alpha 2)
- PCK2 (phosphoenolpyruvate carboxykinase 2, mitochondrial)
- PNP (purine nucleoside phosphorylase)
- PPFIBP2 (PPFIB scaffold protein 2)
- PPIA (peptidylprolyl isomerase A)
- PPP1CC (protein phosphatase 1 catalytic subunit gamma)
- PPP2R5D (protein phosphatase 2 regulatory subunit B'delta)
- PPP6R1 (protein phosphatase 6 regulatory subunit 1)
- PRCP (prolylcarboxypeptidase)
- PWP1 (PWP1 homolog, endonuclein)
- QKI (QKI, KH domain containing RNA binding)
- RAD50 (RAD50 double strand break repair protein)
- RAE1 (ribonucleic acid export 1)
- REEP4 (receptor accessory protein 4)
- REG1CP (regenerating family member 1 gamma, pseudogene)
- RNF167 (ring finger protein 167)
- RPA1 (replication protein A1)
- RPAP1 (RNA polymerase II associated protein 1)
- SEC23A (SEC23 homolog A, COPII component)
- SHB (SH2 domain containing adaptor protein B)
- SYTL2 (synaptotagmin like 2)
- SZRD1 (SUZ RNA binding domain containing 1)
- TAF1A (TATA-box binding protein associated factor, RNA polymerase I subunit A)
- TBC1D31 (TBC1 domain family member 31)
- TM9SF1 (transmembrane 9 superfamily member 1)
- TMEM97 (transmembrane protein 97)
- UBQLN2 (ubiquilin 2)
- UGCG (UDP-glucose ceramide glucosyltransferase)
- ULK2 (unc-51 like autophagy activating kinase 2)
- XPNPEP2 (X-prolyl aminopeptidase 2)

Down-regulated or lower (103):
CCHCR1, FRS2, KNG1, GPR161, DOC2B, EFNB1, IGHM, ILRUN, EZR, CYP1A1, CHST3, CASQ2, KNL1, ELK4, PGRMC1, NUDT21, ABCF3, CACYBP, CALR, CNOT4, MACF1, PDLIM1, ZNHIT2, C2orf68, ZNHIT6,
EML3, MELK, OLFML2B, DSP, CHD3, AMACR, RBM15B, FRMPD4, DYNC2LI1, GUCY1A2, CTAG2, ZNF783, AMZ2, CDHR1, RITA1, RFX5, PTPRC, ELP4, ARL1, CRISP3, EVA1B, BATF, DNAI2, SPP1, CPOX,
CENPC, RPL39L, ZNF586, UMOD, DSG2, ZSCAN12, PIMREG, HEPH, CLASP2, AJAP1, ZNF79, INF2, AHNAK, IGFBP2, HOXD11, COPB2, DCAF15, CLTCL1, FIS1, ABCA2, BHLHE40, TENT4A, DKC1, ATP6V1D, TRIM2,
CDKN2AIP, CR2, CNPPD1, ATRX, CD8A, VCAN, BCKDHB, LBR, KANSL1L, IFRD2, DNAJB1, HFE, TMEM258, IGFBP1, HOXA11, CHMP6, ZNF451, ASS1, SLC35F2, EP400, DAPK1, CRK, HSPH1, ARAP2, RNMT,
H3C12, DDX19A, RRP8
